Organism: Homo sapiens
Source: CM4AI KOLF21J CRISPRi Gene Perturbation Atlas, Harmonizome

Up-regulated genes (204):
ACE2, ACER1, ACKR2, ACP4, ADGRF5, AHNAK2, ALDH1A2, ALG10, ANGPTL6, ANKRD55, APBB3, APOBEC4, APOC4, ARR3, ASCL1, ATG13, ATP6V1B1, AWAT1, BIK, BTNL8, C11orf97, C22orf42, CABCOCO1, CACNG3, CBLN3,
CBX7, CCDC187, CCDC87, CEP44, CHRDL2, CIB4, CIMAP1C, CLEC4D, COQ4, CORO6, COXFA4, CST1, CXCL2, DHH, DNAJB9, DPEP2NB, DRD2, DSPP, DUXB, EEF1B2, ELN, ENKUR, ENTPD8, EPO, ERCC5,
ETFRF1, FAM114A1, FAM131C, FAM209B, FAM20A, FBXL4, FIBIN, FNDC9, FOXL1, FRRS1L, GMPPB, GPR107, GPR149, GPR34, GPR55, GPT, GRK4, GSG1L2, HDC, HEBP1, HIC1, HSPB9, HTRA3, IGFL2, IGFL4,
IL2RA, IL5, ILDR2, ITGB5, KCNK7, KCNMB1, KDM4A, KIAA2013, KIF5A, KIF5C, KLK2, KRT15, LAPTM5, LECT2, LGALS2, LGSN, LIF, LOC124900192, LRRC46, LRTM3, LST1, MAGED4B, MAK16, MAP3K19, MEF2B,
MEIOSIN, MIMS1, MIMS2, MUC5B, NAV2, NEU4, NKAPL, NKPD1, NKX2-4, NKX6-1, NOTCH1, NR2E3, NTRK2, NXPE1, ODF4, OR10G3, OR2AG1, OR2AT4, OR52E5, OR56B4, OTX1, P2RX1, PARVB, PCDHA3, PCDHA8,
PCDHB11, PDE6A, PEAK3, PFDN5, POTEJ, PRR15L, PSENEN, PTGER1, PTH1R, PTPN20, PTPN7, RABGGTB, RAD51AP2, RASSF1, RASSF6, RBM27, REPS2, RERGL, RHOXF2B, RLBP1, RMI2, RNF222, RPL24, RPL28, RPL35A,
RPL5, RPS27, RPS29, SAG, SAMD11, SAR1A, SCGB3A2, SELP, SEMG1, SFN, SFR1, SLC26A1, SLC26A4, SLC2A7, SLC46A2, SLFNL1, SMIM45, SPAG6, SPINK14, SPPL3, STX18, STX19, SURF2, SYPL2, TAFA3,
TAS2R46, TBX15, TEKT2, TEX29, TEX36, TLE6, TLR9, TMEM132C, TMEM176A, TMEM212, TMEM52B, TMSB10, TNFRSF14, TRPM8, TSHZ1, TTC24, TTC29, TTYH1, TUBB1, UBA52, UBA7, UGT2B4, USH1G, USP26, UTS2,
WEE2, ZAR1L, ZNF556, ZNF831

Silenced gene: EHF
